# Norepinephrine (hydrochloride)_hTERT-HPNE

Organism: Homo sapiens
Source: Harmonizome dataset Tahoe Therapeutics Tahoe 100M Perturbation Atlas
Set type: drug perturbation
Association: gene-drug perturbation associations by differential expression of gene following drug perturbation
Measurement: gene expression by RNA-seq

Norepinephrine (hydrochloride) perturbation in hTERT-HPNE cell line (Tahoe Therapeutics)

Increased expression (100):
- COL6A3 (collagen type VI alpha 3 chain)
- EXT1 (exostosin glycosyltransferase 1)
- SERPINE1 (serpin family E member 1)
- NALF1 (NALCN channel auxiliary factor 1)
- PDE3A (phosphodiesterase 3A)
- VCL (vinculin)
- MAP4K4 (mitogen-activated protein kinase kinase kinase kinase 4)
- ASPH (aspartate beta-hydroxylase)
- GLIS3 (GLIS family zinc finger 3)
- SMAD3 (SMAD family member 3)
- ZSWIM6 (zinc finger SWIM-type containing 6)
- LAMC1 (laminin subunit gamma 1)
- ADGRB3 (adhesion G protein-coupled receptor B3)
- FN1 (fibronectin 1)
- AHNAK (AHNAK nucleoprotein)
- INTS6 (integrator complex subunit 6)
- MYO10 (myosin X)
- PPFIBP1 (PPFIB scaffold protein 1)
- PALM2AKAP2 (PALM2 and AKAP2 fusion)
- LOX (lysyl oxidase)
- CLIP2 (CAP-Gly domain containing linker protein 2)
- FRMD4A (FERM domain containing 4A)
- HIPK2 (homeodomain interacting protein kinase 2)
- HIVEP2 (HIVEP zinc finger 2)
- JARID2 (jumonji and AT-rich interaction domain containing 2)
- FNDC3B (fibronectin type III domain containing 3B)
- PDLIM5 (PDZ and LIM domain 5)
- CD44 (CD44 molecule (IN blood group))
- PICALM (phosphatidylinositol binding clathrin assembly protein)
- MICAL2 (microtubule associated monooxygenase, calponin and LIM domain containing 2)
- LPP (LIM domain containing preferred translocation partner in lipoma)
- LDHA (lactate dehydrogenase A)
- MAML2 (mastermind like transcriptional coactivator 2)
- TPT1 (tumor protein, translationally-controlled 1)
- TFPI (tissue factor pathway inhibitor)
- HNRNPA2B1 (heterogeneous nuclear ribonucleoprotein A2/B1)
- COL5A3 (collagen type V alpha 3 chain)
- CALD1 (caldesmon 1)
- TRIO (trio Rho guanine nucleotide exchange factor)
- SIPA1L1 (signal induced proliferation associated 1 like 1)
- NAV1 (neuron navigator 1)
- CD59 (CD59 molecule (CD59 blood group))
- IMMP2L (inner mitochondrial membrane peptidase subunit 2)
- EGFR (epidermal growth factor receptor)
- SLC4A7 (solute carrier family 4 member 7)
- JAK1 (Janus kinase 1)
- SPRED2 (sprouty related EVH1 domain containing 2)
- GNB1 (G protein subunit beta 1)
- CD55 (CD55 molecule (Cromer blood group))
- IGF2BP2 (insulin like growth factor 2 mRNA binding protein 2)
- MED13L (mediator complex subunit 13L)
- AMOTL1 (angiomotin like 1)
- PDE8A (phosphodiesterase 8A)
- DCBLD2 (discoidin, CUB and LCCL domain containing 2)
- SPTBN1 (spectrin beta, non-erythrocytic 1)
- RAB31 (RAB31, member RAS oncogene family)
- RAD51B (RAD51 paralog B)
- ARHGAP24 (Rho GTPase activating protein 24)
- MKLN1 (muskelin 1)
- LHFPL2 (LHFPL tetraspan subfamily member 2)
- COL4A1 (collagen type IV alpha 1 chain)
- KCNMA1 (potassium calcium-activated channel subfamily M alpha 1)
- DDX5 (DEAD-box helicase 5)
- TANC2 (tetratricopeptide repeat, ankyrin repeat and coiled-coil containing 2)
- ITGA5 (integrin subunit alpha 5)
- EXOC4 (exocyst complex component 4)
- WWTR1 (WW domain containing transcription regulator 1)
- AGAP1 (ArfGAP with GTPase domain, ankyrin repeat and PH domain 1)
- NABP1 (nucleic acid binding protein 1)
- CTNNA1 (catenin alpha 1)
- ATP2B1 (ATPase plasma membrane Ca2+ transporting 1)
- STARD13 (StAR related lipid transfer domain containing 13)
- COL5A1 (collagen type V alpha 1 chain)
- AKT3 (AKT serine/threonine kinase 3)
- CLIC4 (CLIC family member 4)
- ACTN1 (actinin alpha 1)
- ANXA2 (annexin A2)
- RALY (RALY heterogeneous nuclear ribonucleoprotein)
- ARIH1 (ariadne RBR E3 ubiquitin protein ligase 1)
- IPO9 (importin 9)
- NOTCH2 (notch receptor 2)
- PTK2 (protein tyrosine kinase 2)
- JAG1 (jagged canonical Notch ligand 1)
- RCOR1 (REST corepressor 1)
- PEAK1 (pseudopodium enriched atypical kinase 1)
- GLS2 (glutaminase 2)
- RUNX1 (RUNX family transcription factor 1)
- COL4A2 (collagen type IV alpha 2 chain)
- DLG1 (discs large MAGUK scaffold protein 1)
- EIF4G2 (eukaryotic translation initiation factor 4 gamma 2)
- ARHGAP31 (Rho GTPase activating protein 31)
- RASAL2 (RAS protein activator like 2)
- WNT2B (Wnt family member 2B)
- RSU1 (Ras suppressor protein 1)
- SAMD4A (sterile alpha motif domain containing 4A)
- CAVIN1 (caveolae associated protein 1)
- KPNA4 (karyopherin subunit alpha 4)
- YAP1 (Yes1 associated transcriptional regulator)
- DGKI (diacylglycerol kinase iota)
- HSPA5 (heat shock protein family A (Hsp70) member 5)

Decreased expression (100):
VIM, GAPDH, LIMS1, STC1, SPARC, HSP90B1, P4HB, P4HA1, ADAMTS6, HLA-B, MMP12, FAM13A, COL6A1, MMAB, PDIA3, NDRG1, B2M, TMEM165, RPS6, GOLGA4, COL1A2, TFPI2, CXCL8, ITGA2, NAMPT,
GREM1, BNIP3L, COL1A1, TMEM158, SLC2A3, INHBA, TPM4, ANTXR2, SNX9, ERO1A, IFIT2, INSIG1, ZNF292, TM4SF1, ATP13A3, PTMA, NPTX1, PKM, MMP1, ELL2, ERRFI1, PAPPA, VCAN, MXI1, PPIB,
RND3, SEMA5A, BNIP3, NGLY1, NKTR, ZFP36L1, PHLDA1, NCKAP5, WDR45B, DIRAS3, MYADM, TMSB10, TNFAIP3, ARHGAP21, KTN1, HLA-A, EIF1, MEIS1, MDM2, UBA6, UBXN4, NFKBIZ, AKAP12, MAP1B, RBPJ,
KMT2A, IGF2, LMAN1, PRKRIP1, OXR1, GCC2, FOSL1, STC2, ROBO2, TIMP2, PRRX1, ENO1, ADM, ARRDC3, E2F7, FGFR1, SERF2, TMF1, TCEAL9, HAS2, MTSS1, UACA, SIPA1L3, WASF2, GBE1
